Set: CPC012 A549 6H-BRD-A19248578-10.0
Species: Homo sapiens
Database: Enrichr library LINCS L1000 Chem Pert
Set type: genes differentially expressed after treatment with a drug or compound
Resource: https://clue.io/

Up-regulated or higher (68):
- ADCY3 (adenylate cyclase 3)
- ADSL (adenylosuccinate lyase)
- ANXA2P1 (annexin A2 pseudogene 1)
- ANXA2P2 (annexin A2 pseudogene 2)
- ATP6V0A2 (ATPase H+ transporting V0 subunit a2)
- BMP3 (bone morphogenetic protein 3)
- CACNA1D (calcium voltage-gated channel subunit alpha1 D)
- CALD1 (caldesmon 1)
- CCKBR (cholecystokinin B receptor)
- CCNA1 (cyclin A1)
- CCNA2 (cyclin A2)
- CCT6A (chaperonin containing TCP1 subunit 6A)
- CCT8L2 (chaperonin containing TCP1 subunit 8 like 2)
- CD33 (CD33 molecule)
- CDC25B (cell division cycle 25B)
- CENPE (centromere protein E)
- CLASP2 (cytoplasmic linker associated protein 2)
- CLEC4A (C-type lectin domain family 4 member A)
- COCH (cochlin)
- CRH (corticotropin releasing hormone)
- CS (citrate synthase)
- DNAH3 (dynein axonemal heavy chain 3)
- DPP3 (dipeptidyl peptidase 3)
- DST (dystonin)
- EIF3J (eukaryotic translation initiation factor 3 subunit J)
- ELP4 (elongator acetyltransferase complex subunit 4)
- ENDOU (endonuclease, poly(U) specific)
- ETV2 (ETS variant transcription factor 2)
- FAM182B (family with sequence similarity 182 member B)
- FBXL12 (F-box and leucine rich repeat protein 12)
- FBXO24 (F-box protein 24)
- FRS2 (fibroblast growth factor receptor substrate 2)
- GNAI2 (G protein subunit alpha i2)
- GOLGA1 (golgin A1)
- GRIK1 (glutamate ionotropic receptor kainate type subunit 1)
- HBS1L (HBS1 like translational GTPase)
- IFT122 (intraflagellar transport 122)
- IL27RA (interleukin 27 receptor subunit alpha)
- ITGA4 (integrin subunit alpha 4)
- ITGB3 (integrin subunit beta 3)
- ITGBL1 (integrin subunit beta like 1)
- KIAA0753 (KIAA0753)
- MAP3K4 (mitogen-activated protein kinase kinase kinase 4)
- NOS3 (nitric oxide synthase 3)
- NPEPL1 (aminopeptidase like 1)
- NPM1 (nucleophosmin 1)
- NR2F6 (nuclear receptor subfamily 2 group F member 6)
- NRF1 (nuclear respiratory factor 1)
- PAGR1 (PAXIP1 associated glutamate rich protein 1)
- PKLR (pyruvate kinase L/R)
- PLPBP (pyridoxal phosphate binding protein)
- PMPCA (peptidase, mitochondrial processing subunit alpha)
- PNLIPRP2 (pancreatic lipase related protein 2 (gene/pseudogene))
- PROS1 (protein S)
- REEP4 (receptor accessory protein 4)
- RPA1 (replication protein A1)
- RREB1 (ras responsive element binding protein 1)
- SPAG7 (sperm associated antigen 7)
- ST3GAL6 (ST3 beta-galactoside alpha-2,3-sialyltransferase 6)
- SYNRG (synergin gamma)
- TCP11L1 (t-complex 11 like 1)
- TGFBR2 (transforming growth factor beta receptor 2)
- TMEM97 (transmembrane protein 97)
- VCAM1 (vascular cell adhesion molecule 1)
- WNT7A (Wnt family member 7A)
- WSB2 (WD repeat and SOCS box containing 2)
- XK (X-linked Kx blood group antigen, Kell and VPS13A binding protein)
- ZC3H7B (zinc finger CCCH-type containing 7B)

Down-regulated or lower (54):
- CSN2 (casein beta)
- NIPSNAP1 (nipsnap homolog 1)
- ETF1 (eukaryotic translation termination factor 1)
- CHD8 (chromodomain helicase DNA binding protein 8)
- DPP6 (dipeptidyl peptidase like 6)
- GIP (gastric inhibitory polypeptide)
- EED (embryonic ectoderm development)
- ERLIN1 (ER lipid raft associated 1)
- FDFT1 (farnesyl-diphosphate farnesyltransferase 1)
- LPGAT1 (lysophosphatidylglycerol acyltransferase 1)
- TSPAN4 (tetraspanin 4)
- PGRMC1 (progesterone receptor membrane component 1)
- GTF2E2 (general transcription factor IIE subunit 2)
- ALDH3A2 (aldehyde dehydrogenase 3 family member A2)
- KIF14 (kinesin family member 14)
- SGF29 (SAGA complex associated factor 29)
- ASIC2 (acid sensing ion channel subunit 2)
- ALDOB (aldolase, fructose-bisphosphate B)
- DOCK6 (dedicator of cytokinesis 6)
- DCUN1D4 (defective in cullin neddylation 1 domain containing 4)
- SMNDC1 (survival motor neuron domain containing 1)
- PRCP (prolylcarboxypeptidase)
- NUSAP1 (nucleolar and spindle associated protein 1)
- EDA (ectodysplasin A)
- CACNA1I (calcium voltage-gated channel subunit alpha1 I)
- GPAA1 (glycosylphosphatidylinositol anchor attachment 1)
- PRKAR1B (protein kinase cAMP-dependent type I regulatory subunit beta)
- CDKN1C (cyclin dependent kinase inhibitor 1C)
- TMEM258 (transmembrane protein 258)
- ATP6V1D (ATPase H+ transporting V1 subunit D)
- ATP12A (ATPase H+/K+ transporting non-gastric alpha2 subunit)
- C11orf71 (chromosome 11 open reading frame 71)
- HLA-DMA (major histocompatibility complex, class II, DM alpha)
- ACSBG1 (acyl-CoA synthetase bubblegum family member 1)
- SLC5A6 (solute carrier family 5 member 6)
- SYK (spleen associated tyrosine kinase)
- XBP1 (X-box binding protein 1)
- SH3BP5 (SH3 domain binding protein 5)
- BIN1 (bridging integrator 1)
- LINC01565 (long independently transcribed non-coding RNA 1565)
- E2F3 (E2F transcription factor 3)
- COPZ1 (coat protein complex I subunit zeta 1)
- DEPDC5 (DEP domain containing 5, GATOR1 subcomplex subunit)
- PHKB (phosphorylase kinase regulatory subunit beta)
- AURKA (aurora kinase A)
- TCERG1 (transcription elongation regulator 1)
- ARHGAP25 (Rho GTPase activating protein 25)
- FKBP4 (FKBP prolyl isomerase 4)
- BBIP1 (BBSome interacting protein 1)
- CDHR1 (cadherin related family member 1)
- FPGT (fucose-1-phosphate guanylyltransferase)
- KIF2C (kinesin family member 2C)
- AIMP2 (aminoacyl tRNA synthetase complex interacting multifunctional protein 2)
- ARID5B (AT-rich interaction domain 5B)
